Silenced gene: RNASE1
Species: Homo sapiens
Database: CM4AI KOLF21J CRISPRi Gene Perturbation Atlas, Harmonizome

Up-regulated genes (212):
PSG11, HBM, ADH1A, C1orf162, BSND, SPATA31F3, MLANA, FBXO47, TYROBP, SAMD11, C2orf69, RIMBP3C, INSYN1, XKR3, SLC10A6, POFUT2, AADACL4, ZC3H11B, IMPG1, FAM131C, PHGDH, ACOX2, NYAP2, SLC25A46, TPRA1,
SNN, UBE2L5, TWIST1, TPPP, LY96, MAGEC3, KRT17, H3C4, SCPPPQ1, TCTN3, PIK3R6, ARMCX5-GPRASP2, SULT6B1, CNTFR, CACNG1, CIITA, DOK7, TESPA1, KCNAB3, RAB6D, ASGR2, SLC52A1, RIN1, CYP2J2, CIBAR2,
TDRD10, SYCP2, SELPLG, KRTAP12-1, LMOD3, SMKR1, HS3ST6, IFNE, ENPP3, HSF4, ETNPPL, FOXG1, BLID, OR8A1, SLC6A16, NUTM2F, RUFY1, ERICH2, GPR132, TEX52, CRAMP1, EFNA3, SLC6A18, MAP3K7CL, NR5A1,
IGF1R, CD300LG, NLRP14, BHLHE40, TBPL2, ARHGAP20, STMND1, SLC26A4, DTHD1, FCSK, ELOVL3, CAMK2B, FXYD5, MRLN, GPRC6A, IGFBP7, TRPM5, CPLX4, IRF5, RNF139, DMTN, EPHB3, ANXA13, CNPPD1, BCL2L15,
PCDHA3, SEPTIN12, YIPF7, GBP6, DEFB106B, ZSWIM7, DEPP1, LRRD1, POT1, TMPRSS7, DDX28, ZC2HC1B, OTOF, SERPINB6, ITGA11, C19orf84, CCDC13, GBP2, CFAP184, FABP1, UGT1A1, FBXO39, TEKT2, CDH19, LTB4R2,
PRG2, MYH7B, TMPRSS11A, PCARE, C11orf16, PNLDC1, GAGE10, TSHZ1, RASSF10, S100G, IL31RA, TRIM74, THBD, TF, EID3, POLRMT, DHRS9, TIMD4, ALOX5AP, SLCO2B1, CFAP61, ACY3, RGPD4, SNX20, NAT2,
APOBEC3H, CTSS, HSPA1L, TNR, GOLGA6L4, ZRSR2, ITPKB, CCR6, LOC122319696, MAP3K12, CFAP119, PTGFR, ZNF485, OCSTAMP, RAB30, LOC124900192, DNAJB14, FYB1, SNTB2, KCNA2, C5orf46, DAND5, PLA2G4D, DAO, CDO1,
APOC4, TNFRSF17, DBH, HHATL, SKOR1, OR11A1, TMED6, UGT2B7, SMIM36, GP1BB, CALCA, OSBPL10, FAM90A1, IER5L, LRIT3, OR52K1, TBC1D10C, CDKN2A, SESN3, COMP, UNC45B, CLEC18A, PLCD4, PIWIL1, EMX2,
LGSN, CCDC198, GJA10, CCR7, FIMP1, LOXL4, CRISP3, MFSD6, ADTRP, MLN, ELOA2, C1QL2
